Gene set: K562 RUXOLITINIB 10UM 24H
Species: Homo sapiens
Database: Enrichr library Sciplex Drug Perturbation Signatures 2025
Set type: genes differentially expressed after treatment with a drug or compound
Resource: https://jaspar.elixir.no/

Up-regulated or higher (498):
ADGRV1 MYO19 GALNT5 ACOT9 CIAO2A PTK2 TLN1 TMED10 LRBA FTO RSU1 ANAPC1 SLC13A3 CABIN1 EXOC6B TMEM164 MSI2 FKBP5 FBXL5 RHOT1 PCCA MYEOV INTS10 NSUN6 OLA1
CLEC16A VPS13D CEMIP2 PTPRJ BABAM2 SIRAL2 CNOT10 TRPM7 RIOK3 SMC4 HMGCS1 FKBP11 PARD3B XPO5 MMAB DDX6 LEPROTL1 CSNK1A1 MECR GTF2H1 MFAP1 ANKS1A USP20 RNF145 MEIS2
EIF3E SKAP2 PHACTR4 RBM6 FRYL HACD3 NUDT3 PTP4A3 USP34 UGGT2 MTIF2 LRCH3 RMND1 PRR16 CDC27 EP400 NPLOC4 LATS1 FNDC3A DOCK9 RFWD3 MORC3 MORF4L1 LRRC8B RINT1
ZNF445 AGK AK1 PRPF3 SEC24D RB1 DNAJC1 PPP6R2 MRI1 SCAP ITSN1 GMPR TSPAN5 TMEM131L DDX17 PNKD FBXO28 KLHL12 DYM DUT TXNRD2 MACROD1 PPP3CA FNBP1 AGPAT5
CARS2 PARP4 SNX14 MCM4 CRTC3 LPIN1 CNTN1 SFMBT2 ZFR SORT1 ATAD2 AK3 IGF2BP1 THEM4 PPIL2 CAMTA1 G2E3 TMEM131 N4BP2L2 SND1 P2RX1 SLCO2B1 CMPK1 TLE5 NCAM2
TTC28 HSDL2 ST3GAL1 PDS5A PHIP POLA1 PBRM1 NUP214 SYCP2L XKR3 LRRC61 DPY19L3 SLC25A37 SMIM8 PABPC1 ADAM10 TRIM37 CDK12 EHBP1 RPS6KA3 GCN1 CBR4 PIGN CD46 ANAPC5
ACER3 BCR EPG5 CYFIP1 RPS4X GPATCH8 ZER1 ARHGAP21 EML4 SRPK1 TP63 SAMSN1 NDC1 STAT5B HNRNPC CSPP1 TEAD1 ATXN2 RBL1 TOM1 WNK1 RAB1A KCTD11 PDLIM5 SELENOI
RPS19 SQSTM1 HDAC8 ARB2A DPY30 SETX RAP1B MED15 R3HDM2 NBEAL1 LDLR RHOBTB3 PRELID2 CDK8 NUP153 CENPP XPO1 ABCC5 MAPK1 TMCO1 NOL4L CLSPN ORC3 KIFC3 PKP4
SSR1 PTPN7 ELOVL6 EDC3 PMEPA1 CYTH1 NUB1 HMBOX1 STIL TRAK1 GTF2IRD2B CRADD DHX36 PUM2 EFTUD2 CFAP161 TAF15 PIP5K1B COP1 PSMD8 STX6 CPEB4 NUP98 TIAM2 IKZF1
CCDC18 NUP42 SERTAD2 BICD1 INTS6 CPED1 H1-2 TOX4 PDE4D STOM HUWE1 CCT4 CD81 PTGES2 GABPB2 CDC42SE2 PPP4R1 PPP3CB CD99L2 RAB5A ANK3 TFDP1 LARP7 RAP1A ODR4
DCTN4 STX12 DST PCF11 RECQL CA8 CLYBL LMBR1 CEPT1 TUT4 ZC3HAV1 SMG1 CALN1 VWA8 P3H1 SOS2 HERC4 TBC1D4 TIMP1 DCAF10 DHX57 CELF1 MAP3K5 ADAMTSL4 IGF2BP3
NUCB1 RPL37A DCHS2 PDE7A FAM120A LARP4B SIK2 ACVR1 ABI2 HDAC4 FAR1 RPL13A TAF2 STK17B ZNF440 RIC8B EDEM3 ST6GAL1 HAUS8 DMWD FUBP3 IBTK ZNF644 PAAF1 MIS18BP1
PLEKHA5 CREM ASCC3 SRRM1 CADM2 NLK GNPTAB WDPCP TTK PPP2R5E DEK TAB2 ATP2B4 ASXL2 CFAP251 PLIN3 ANKMY1 FBXW7 ETNK1 CLTCL1 STRIP2 MRPS31 VWDE ZCCHC7 SUZ12
CCDC91 SUPT6H CSTPP1 BRCA1 FUS SMG6 SH3GL1 MARCHF3 PSMD13 GEN1 NEMF TBC1D22B LYRM4 DSCAM ZNF207 P4HB PI4KA ARHGAP25 KRT8 VCP RPS6KC1 TCF12 TUSC3 ITGA2B PHF14
WWOX RAPGEF2 UBR3 ABI1 NSD2 MYO1D GORASP2 SETD2 RAD54B SP3 UQCRC2 INVS PSPC1 DOCK8 ATG7 RABEP2 MTHFD1L VAPB WDFY3 VGF WRN VAPA RERE MACO1 UXS1
STIM1 CENPE COMMD1 EPC2 PIP4K2A TMEM260 ZFYVE28 ANO10 USP49 ARHGEF11 ABHD2 TESK2 KIAA1328 STK24 EEF1D STXBP5 ST8SIA6 ABCA3 MAST2 HOOK3 PPP4R2 AMBRA1 PIGL PPARGC1B BICRAL
TANK ANK1 NR2F6 NIPBL PCNT RBM5 GPC5 DGKI NUDCD1 LRRC4B FARS2 PLD3 HIPK2 ZBTB20 AFF4 DCBLD2 CDC73 KMT2C DGCR8 VEPH1 FARSB NCOA6 DDX1 NAV1 ANKRD13C
EPS15 NR6A1 MICAL3 MAP4K3 SEPTIN6 ADGRB3 HIP1 MAP4K5 EXOC6 SUGP2 PCYT1A DCTN5 GP6 RCC1 WDR45 SCAMP3 PEAK1 STIP1 COX5B USP32 PTK2B CRBN LYN FAF1 GOLM2
SLC9A8 SPG7 DNAJB14 PLEC STK38 REPS1 WDR33 SORBS1 LASP1 NALF1 CLIP2 RORA TPCN1 STON2 ZMYM4 EIF3J GDNF RPTOR OGA TRIM33 PIK3CB GFOD1 RESF1 NOL10 TM2D1
SLTM TRIM44 ARFGEF1 TANGO2 RNGTT RMDN3 TET2 UBE2I PFKFB4 ZNF148 BRD10 ANGPT1 DMD RBBP5 CMIP NVL ZEB2 NSMCE2 TANGO6 ATF7IP ZFP64 STX8 BIRC6

Down-regulated or lower (499):
ANLN, USP48, PHTF2, BCL7C, CREB5, ARRB1, CRPPA, NSD1, TNPO1, SSU72, MAPRE2, MBOAT7, COA7, NDUFS6, XRCC5, RC3H1, RSRC1, SNRPB, LRP8, RTN3, PPM1H, ABL2, ZFPM2, VIM, RBM33,
SUSD6, GLCCI1, ZYX, SLC35B4, PDIA6, DIAPH1, AFDN, NAA25, PIGU, MTDH, WDR27, XPR1, PRRC2A, RPL7A, KAT6A, AP2B1, FOXK1, IL6ST, FBXL13, TUBGCP4, PRDX2, SSBP2, YEATS2, PCYOX1, ZFAND3,
UBR4, RSL24D1, RPS6, CCDC57, DNAJC2, DGCR2, VTI1A, NMU, LRSAM1, GALNT2, NECTIN2, PPP1R9B, VCL, TBL1XR1, TENT4B, CCNY, PSMA1, PPIP5K2, PPP2R1B, TXNRD1, SIMC1, JARID2, PITPNM2, RNF213, PTH2R,
KLHDC10, TRIM56, RC3H2, RHEB, RUBCN, RCOR1, COX6C, LUZP1, CSNK2A2, RPL4, FRRS1, ESYT1, LAMP2, KPNA1, BCAS3, MGAT5, COG5, ARHGAP18, MICU1, ANKRD11, GLG1, CRK, CNKSR3, GGA2, DNAJC3,
EPHB6, UBE2G2, GATAD2A, EXOC4, RPS23, SACK1A, HOMER1, GAPDH, SEH1L, EMP3, POU2F1, HSP90AA1, SLC25A21, HMGA1, XPC, SLC2A3, ACTR3, SLC25A1, FAF2, USP24, GSPT1, MAP3K20, POLR2J3, CCDC12, BLVRB,
SREBF2, RPS20, PSME4, ADNP, YME1L1, ENO1, FAM168B, RFX2, OSBPL8, RASSF1, SIK3, PACS1, NIBAN1, DDI2, ACACA, BAG6, MFSD12, TNPO2, CSDE1, PDCD11, TUBB, WARS1, ATP7A, SPTB, AOPEP,
TMEM87B, LARP1, APRT, ERC1, TEC, SECISBP2L, LIMD1, PRMT9, PABPC4, DNAJC11, LCORL, SLC7A11, SHPRH, SF3A3, OSBPL9, MED13L, MAML2, PDCD6IP, SMCHD1, ATP5F1B, ATP1A4, ELOVL5, PHF20, MBNL2, RPLP0,
NDUFV3, SRPK2, CTSH, TMBIM6, PSMB1, RRAS2, LNPK, P4HA1, ERI1, DENND1A, ESYT2, RHBDD2, PICALM, KIAA0232, KANSL1, RPS8, DENND5A, ADAMTS3, MAP4, MCM7, ZDHHC14, SLC6A8, RPL11, AHCTF1, DEAF1,
ACTN4, EEF2, DESI2, UBE2K, RREB1, ARL15, GFPT1, IPO11, UBAP2L, HLCS, ECHDC1, ZSCAN5A, SSH2, AIG1, PITX1, BCOR, TPR, PRKCI, GNB1, CSE1L, RTN4, GPBP1, TEX10, SLC16A1, TM9SF4,
DFFA, CPPED1, KTN1, KDM5B, THADA, PPP1R13L, POLR2A, RPLP2, ADIPOR2, H4C3, FNIP2, MYO9B, PRKCA, FBXO42, CALU, BRK1, ATL2, ATP5MF, NACC1, API5, SLC35E1, TXN2, BAZ1B, SCAI, ADAM17,
EIF4G3, CCT7, LAPTM5, MLLT1, CBX1, KHDC4, ZMYND8, TAF4B, PRC1, DENND4C, DCP2, CHD8, GOLGA2, TRIM28, FAM13A, TBC1D14, STAT5A, PTPN1, SLC31A1, AFF1, SFTPA2, NT5C3A, NSMAF, GCLM, JAK2,
CHKA, MTHFR, RABGAP1L, ASPH, CCND3, BLTP2, HDGF, BRAF, RIPOR3, MOB3A, TFRC, KMT2A, CALR, EIF4G1, CDK6, NUP210, NR2F2, PITPNB, ZNF609, RHAG, EGLN1, DDX56, HCFC1, MGA, SKIL,
RPS14, ASAP1, SYNGAP1, ENOSF1, KCNMB3, ZNF292, MRTO4, ADD3, PA2G4, PALS1, ALDOC, BRIP1, LARP1B, ACBD6, RAD51B, LRRFIP2, NSD3, EPB41, PMPCA, CTBP2, PPA2, RNF10, HBG2, SMARCC1, TNIK,
CERT1, RRP15, METTL8, CCM2, CRY1, ZNF83, HBG1, JMJD1C, GPHN, FLOT1, CMC4, HSP90B1, TGFBR1, PARVB, AMOTL1, TOP2B, AGAP1, EZR, ASPM, HDLBP, SLC6A6, LPIN2, MYO9A, OSBPL3, BRI3BP,
TMEM181, GEMIN5, RPL15, TNPO3, SERF2, ZCCHC8, RAB40C, SCAND3, GIT2, SDHC, MYL6, MUSK, RCC2, MAP1B, MYLIP, UTP6, PROC, GNGT1, PRKAR2B, TRIM66, CDK19, PPT1, CCNI, RELN, SETD5,
STAG2, NCOA3, ERI3, TFR2, FPGS, LEPROT, ATP5MC3, TGFB1, FBXO46, ACAP2, CUL1, RNASE1, KRT19, RPS3, CAB39, SCFD2, KDM7A, TAF3, ZNF804A, ELP6, JUND, GART, ENOX2, RPS18, MTG2,
ZNF124, RPL12, ZKSCAN1, RPS15, RSBN1L, RNF216, HSPD1, TET3, ARL8B, UBR5, TUFM, NCOA2, METAP1, SZRD1, TXNIP, DNMT1, HSPB1, IMMP2L, SPRED2, ZNF627, HSP90AB1, FDPS, GOLGA3, RPL18, HADHA,
RACK1, KMT5B, BRD4, BDP1, DDHD1, CANX, CRKL, ARHGAP24, UBC, FTL, UBE2B, MRTFA, KDM1A, SLC7A5, SLC44A5, SERBP1, UBAP1, RPS2, FGF13, SIPA1L1, CDK7, PANK3, BAZ2B, MRPS18B, ECM1,
CEP350, ARHGAP17, LRP5, NFATC3, USP7, KIF2A, IQGAP1, CBX5, PRKCB, GAPVD1, RPS5, PARD3, ATOSA, NNT, WDHD1, SCD, DNAJC7, MLXIP, IARS1, PPP2R2A, SMURF1, DOT1L, RCSD1, AKAP8, BRWD3,
ASH1L, FAM178B, GATAD2B, PIAS1, KCNQ5, AHCYL2, TAF4, PCSK6, ACSL3, PLCL1, GBE1, GDA, ZHX3, BMPR1A, PRKDC, ECPAS, KIF13A, CTSD, NFIA, WASF2, TIPIN, UBE2D3, NEBL, CD55
